PAX7
Homo sapiens, Harmonizome dataset CM4AI KOLF21J CRISPRi Gene Perturbation Atlas

paired box 7. This gene is a member of the paired box (PAX) family of transcription factors. Members of this gene family typically contain a paired box domain, an octapeptide, and a paired-type homeodomain. These genes play critical roles during fetal development and cancer growth. The specific function of the paired box 7 gene is unknown but speculated to involve tumor suppression since fusion of this gene with a forkhead domain family member has been associated with alveolar rhabdomyosarcoma. Three transcript variants encoding different isoforms have been found for this gene. [provided by RefSeq, Sep 2008] (NCBI Entrez Gene Database, 5081)

Set type: gene perturbation
Association: gene-gene perturbation associations by differential expression of gene A following perturbation of gene B
Measurement: gene expression by RNA-seq

Increased expression (259):
ADAMTSL2, TREML2, NT5E, PTK6, OXT, CAPS, CHD5, LGALS9, SULT6B1, MYO1A, KRT80, LRRIQ4, RIMBP3C, TRIM47, GSG1, TMPRSS3, SRGN, TDRD7, TDRD9, TMEM217, LCN15, KCNIP2, RLN1, ACVRL1, THSD1,
GRP, KRT86, RBP4, WFDC11, ANKRD30B, ASCL3, NLRP7, C3AR1, ANGPTL3, IRAG2, ANXA1, CPHXL2, NRSN1, HRG, SOHLH1, MYL3, TNFSF4, HIC1, SLC22A9, ALDH8A1, PANO1, PCDHGA12, BNC1, PRSS22, PRSS27,
TGM3, TRPV2, PNPLA1, TRIM60, VIT, ACTL8, SLC22A1, KBTBD13, SYCP2, ACR, MYT1L, GJA5, HRH1, NXPE1, NR1I2, MSX1, RGS22, CNTFR, SBSN, OVOL1, MROH5, C1QL3, LEF1, GDF10, SDR16C5,
NPIPB9, MYL10, NOTO, FGF20, C6orf58, ASB10, SLC30A2, SLC30A4, GABRA4, BEST2, MYOM3, ARHGEF15, GFI1, BDKRB2, SLC16A8, KCNJ8, AADACL3, MAP3K7CL, NPAP1, USP26, GRAP, PLIN1, CD160, BTLA, PGBDF,
OR2AG2, TMEM100, ANKRD34A, GARIN6, OR2F1, TEKT5, KISS1, PCDH17, TIPE2, KLK14, FBXO40, TTC16, UTS2R, SLCO2B1, RASGRP3, TMEM139, XK, LRRIQ3, MEIOSIN, BPIFB1, GOLGA6D, CALHM1, IQCN, PEAK3, NPHS2,
GABRR2, RANBP3L, MESP2, ITGB2, SERPINB7, OPALIN, LMX1B, ADAMTSL4-AS2, FAM240A, NICN1, CIMIP7, GJC2, GOLGA8H, GCNT3, SPMIP3, KLHL10, MYADML2, ANKRD55, TRIM75, LOC124903233, ADGRD1, UBXN10, CLEC4A, RGS8, CDH22,
RIBC1, CFAP126, TRHR, CYP2A6, MT1A, OR2H1, IFIH1, TCF21, HSPB9, FOXP3, FADS6, CFAP157, KPNA7, KANK4, CD8A, MC5R, PXT1, SPRN, ANKRD40CL, GLTPD2, FGF16, EPX, POU3F3, ABCA13, KCNC2,
GARIN1A, JAML, ERICH4, HSD17B13, TCEA3, KCNK9, CXCR2, CRTAC1, ANKRD63, EOLA1, DCLK2, APOD, CABP7, SMIM23, TGM1, AMIGO1, ABI3, PLIN5, TJP1, SLC34A2, WDR41, PCK2, IQCC, CAB39, ZNF75A,
SBNO2, VCX, POC5, UBB, ITPRIP, TMEM200B, FOXO3, OTUD4, DYNC2H1, LINC02798, PRKRA, ERFE, MFGE8, PCDHGA1, AKT3, DCAF12L2, RERGL, GALNT9, TAF4B, RMND5B, SCAP, C9orf78, CLSTN1, FOXN3, PIP4K2B,
CTRL, C1orf146, DNAJC12, ZNF365, TMEM190, UBE2L3, FAM163B, GPC3, DTX2, CD96, ST8SIA2, STK4, ADAM22, RNF138, MAP3K2, PPP1R12B, SLC35F2, RAB33A, CCDC102B, CCNH, PRXL2A, TMEM205, ILF3, SH3GL3, ATCAY,
PDCD4, ISY1, PPIF, LIAS, HINT1, RAD21, MARCKSL1, POLM, FSAF1

Decreased expression (96):
KCNK10, ENDOD1, KLF1, DNAH1, LACTB, NME8, LRRC8B, PGA5, NHLH1, EPN3, NOS2, SPOCK2, TLCD2, CBFA2T3, PAN3, CFAP90, RASL10A, KCND3, NHLRC1, MMD2, TSPEAR, NLRP1, TMEM88, ARHGEF33, CAPN3,
SHBG, FAM43A, LPIN3, PLEKHN1, HJV, FBXL22, VSTM1, RAG2, ETNPPL, PLSCR2, LRRC3, RIPPLY2, EPHA5, CATSPERZ, COL5A1, SYT4, CBX6, SHMT2, ADORA2A, BCORL1, GSAP, NOCT, RAB3GAP2, MANF, PLCD1,
LIG3, ZNF528, JADE3, VWA8, ZNF554, C5orf47, GOLGB1, ACP2, YIPF1, SOX8, FLYWCH2, POMT2, SUPT7L, SPTBN4, RBM34, NDUFB8, PPP1R3E, C1R, PDZD2, SYVN1, FBRS, ZNF382, MFSD8, SEMA3B, TTC6,
PLPPR3, QDPR, COL4A6, ZCCHC7, MPZL1, EXOSC9, ADAM23, FES, ZNF600, SLC45A1, FUT9, SORBS2, RUNX1, METTL8, CHPF2, MAP3K21, PREP, REST, HCFC2, NEK10, SAP130
